Organism: Homo sapiens
Source: Enrichr library LINCS L1000 Chem Pert
Set type: genes differentially expressed after treatment with a drug or compound
Resource: https://clue.io/

Up-regulated or higher (52):
ACKR3, ACTA1, ADAMTS1, AEBP1, ALDOC, BAMBI, BHLHE41, C3, CD200, CD24, CDKN1B, CEMIP, CFD, CKM, CLIC5, CLU, COL1A1, CTSK, DLK1, GATA6, GLUL, HSPB8, IL1RN, ISLR, KLK10,
KLK11, KLK6, LPL, MB, MFAP5, MUC16, MYH2, NUPR1, PCOLCE, PPL, PPP1R3C, PTGDS, RAB25, RPS6KA2, S100A1, SDC2, SERPINA5, SFRP4, SLC11A2, SORL1, SOX4, SPRR3, TCF4, TMT1A, TNS1,
TRAF3IP2, VPS28

Down-regulated or lower (47):
EMP3 PLAT FOSL1 SMURF2 UGCG TRIB3 IGF2BP3 F2RL1 PHLDA1 STX1A CD44 ADRB2 EMP1 SLC35G2 PNMA2 PHLDA2 MIR22HG ADORA2B FKBP1A ZFP36L1 DCBLD2 DUSP4 GLIPR1 SLC3A1 TSC22D2
IER3 CCN3 SOX11 MYC MICAL2 TUBB2A DUSP6 PLK2 SLIT2 TRA2A SPRY4 GPM6B DDIT3 CBR3 GNAI1 SRSF7 CHN1 PIP NAV3 MAP1B AZGP1 KLF10

Set: LJP005 MDAMB231 3H-PD-0325901-3.33
